# Perfluorooctanoic Acid 9554 mouse GSE13044 sample 3516

Organism: Mus musculus
Source: Enrichr library Drug Perturbations from GEO
Set type: genes differentially expressed after treatment with a drug or compound
Resource: http://www.ncbi.nlm.nih.gov/geo/

Up-regulated or higher (319):
1300002E11Rik, 1700012B07Rik, 2610027H17Rik, 2900097C17RIK, 4633401B06Rik, 4931408D14Rik, 5730406G12Rik, 6720475J19Rik, A1cf, Aadat, Abcc2, Abcd3, Abhd1, Abhd3, Abhd6, Acaa1a, Acaa1b, Acaca, Acacb, Acad11, Acadl, Acadm, Acadvl, Acbd4, Acot1,
Acot12, Acot2, Acot3, Acot4, Acot8, Acox1, Acsl3, Acsl4, Acsl5, Actg2, Adam32, Adgrg2, Adh4, Adipor2, Adprs, Adtrp, Akr1c18, Aldh1a1, Aldh1a7, Aldh3a2, Aldh9a1, Alpi, Alpl, Als2cl, Amn,
Angptl4, Ankrd37, Anxa13, Aox1, Apmap, Apol7a, Aqp3, Arl8b, Asic5, Aspa, B230114P17Rik, B230214O09Rik, Bach2, Baiap2l1, Bbox1, Bcl9, Bdh1, Bex2, Bkgd, Ca7, Caln1, Casp8, Ccs, Cd1d1, Cd46,
Cda, Cdcp1, Cela2a, Cela3b, Ces1d, Ces1e, Ces1f, Ces1g, Cfap144, Chkb, Chrna2, Cidec, Cldn2, Cldn7, Clps, Cltrn, Cmbl, Cox6b2, Cox7a1, Cpne5, Cpt1b, Cpt2, Crat, Creb3l3, Crot,
Ctif, Ctrb1, Cubn, Cxcl10, Cyb5b, Cyp2j5, Cyp4a10, Cyp4a12a, Cyp4a14, Cyp4a31, Cyp51, D630033O11Rik, Dcakd, Dcpp2, Ddt, Decr1, Decr2, Defb1, Dennd2b, Depp1, Dgkh, Dhcr7, Dhrs4, Dnajb9, Dusp9,
Ech1, Eci1, Eci2, Ehhadh, Elovl5, Entpd5, Ephx1, Ephx2, Etfb, Etfdh, Fabp1, Fabp2, Fas, Fbp2, Ffar4, Fgf21, Fitm2, Fkbp10, Fmo5, Folr1, G0s2, Gadd45b, Galk1, Gm19696, Gm8221,
Golm1, Gpam, Gpat3, Gpat4, Gpr39, Grhpr, Gstt2, Gtpbp10, Guca2a, H3c15, Hacd3, Hadha, Hadhb, Hilpda, Hmgcs1, Hmgcs2, Hsd17b11, Hsd17b12, Hsd17b4, Hsd17b7, Hsdl2, Hspa1b, Hspd1, Hspe1, Hsph1,
Igsf5, Il1rn, Insc, Irak2, Jun, Kdsr, Krt20, Krt23, Lactb2, Lepr, Lgals2, Lgals3bp, Lgals4, LOC100505088, Lpcat3, Lpin2, Lrch2, Lrp6, Lrrc24, Lss, Lypd8, Maff, Mamdc4, Manba, Map1lc3a,
Mcrip2, Mdfic, Meltf, Mgll, Mlycd, Mmd, Mptx1, Mtap, Mttp, Mvd, Myo15b, Myom1, Naaladl1, Nceh1, Ndufab1, Nek3, Nln, Nr1i2, Nudt12, P2ry14, P3h4, Palmd, Papln, Paqr9, Pbx1,
Pcolce2, Pctp, Pde6d, Pdk4, Pex11a, Pex14, Pla2g6, Pla2g7, Plin2, Plin5, Pltp, Pmvk, Ppcs, Ppp1r3g, Prss22, Pwwp3b, Pxmp4, Qpct, Rab30, Rab9, Raet1a, Rdh11, Retsat, Rhbdf1, Rnf186,
S100g, Sall4, Sar1b, Scd1, Scd2, Sco2, Scyl2, Sdc1, Sdr16c5, Serinc2, Serpina7, Serpine1, Aig1, Sftpc, Sftpd, Sgk2, Sgms1, Sh3bgrl2, Shtn1, Slc19a2, Slc22a5, Slc23a2, Slc25a20, Slc25a30, Slc25a34,
Slc25a4, Slc27a2, Slc35f5, Slc36a2, Slc39a5, Slc7a9, Smagp, Smcp, Snrnp25, Soat1, Sugct, Suox, Tacc2, Me1, Tdrp, Ten1, Tenm3, Tgoln1, Tgoln2, Them4, Tjp3, Tlcd5, Tmcc3, Tmem120a, Tmem135,
Tmem254, Tnnc1, Tor3a, Trgv3, Trim6, Trim71, Trpm4, Trpv2, Txnip, Ubd, Uck1, Ugt3a1, Utp14b, Vldlr, Vnn1, Vwa8, Pex1, Zfp667, Zmynd12

Down-regulated or lower (281):
Il6ra, 130004C03, Mbl2, Slc25a47, Ndrg2, Slc25a23, Pigr, Sult1a1, Cyp8b1, Hsd11b1, Adamts7, Apoc3, Nipsnap3b, Lrtm1, Akr1d1, Fam47e, Angptl8, Rdh9, Cyp2g1, Ifitm3, Cyp2d26, Pck1, Ass1, Serpina1c, Cyp2c39,
Macrod1, Myo1b, Cdkn1c, Pdk2, Nrn1, Gsta4, Rgs2, Dct, Ptgr3, C8a, Igip, Mug1, Serpina4-ps1, Cyp2c68, Ppp1r3b, F5, Serpina3m, Orm1, Zbtb20, Cyp2c23, Serping1, Tgtp1, Tkfc, Ednrb, Hnmt,
Ocstamp, C1ra, Ces3b, Cyp2a5, Rab32, Cth, Mug3-ps, Sardh, Cyp2c70, Papss2, Pde6c, Ehd3, Cyp2c37, Angptl6, Xylb, BC089597, Ces2g, Itpka, Slc3a1, Parp12, Slc6a12, Adora1, Slc66a1, Asl, Olfml1,
Gsta2, Akr1c14, Thrsp, Dbt, Serpina1b, Akr1c6, Vsig4, Ttyh2, Gsta1, Arrdc3, Cux2, Mogat2, Alcam, Nr1i3, Wif1, Pipox, Enho, Retreg1, Fgf1, Dcxr, Baat, 4930517O19Rik, Azgp1, Rhbg, Smim5,
Ggt1, Slco4c1, Cpm, Slco1a1, Ca3, Igfbp3, Esr1, Gnmt, Sult3a1, Gbp8, Cyp7a1, Tstd1, Sult5a1, Rbp2, Pcolce, Tcim, D17H6S56E-5, Aifm3, Snx10, Serpina3k, Pon1, LOC102635020, Prlr, Hal, Stra6l,
Fmo3, Abcg5, Ak3, Mup10, Tmem141, Gpr155, Chn2, Gramd1c, Ccl9, Itih4, Ear1, C4bp, Ceacam1, Gstm2, Slc41a3, Etnk2, Colec12, Phlda2, Slc37a4, A830021M18Rik, Ca5a, Cyp3a25, Lpin1, Eppk1, Igfbp4,
Nmi, Myo1c, Iigp1, Hamp, Mpc1, Nat8f1, Mat1a, Itih1, Hsd3b2, Cdo1, Tat, Gls2, F7, Amy2a4, Gpld1, Fst, Ifih1, Reps2, Hc, Lum, Vasn, Lrg1, Npb, Cyp2d10, Pah, Chil3,
Abcg8, Wsb1, Tff3, Nlrp12, Gbp10, Cyp39a1, Apoa5, Efemp1, Mirg, AI195470, Akr1b7, C1s1, Ifi47, Pth2r, Aldh1l1, Comt, Ugt1a10, Iyd, Sds, Cyp2e1, D630039A03Rik, Asgr2, Stap2, Cldn3, Upb1,
Pglyrp2, Ugt2b1, AI464131, Col3a1, Plppr1, Hp, Ly6e, Dnajc12, Hsd17b6, C1rb, Sh2d4a, Gfi1, Enpp2, Cyp4f14, Agmat, Aspdh, Ninl, Ttpa, Cyp2d9, Acsm5, BC021614, Nrbp2, Errfi1, Lhx2, Hmcn1,
Arhgef26, Slc4a9, Lims2, Col27a1, Cyp1a2, Fhad1, Camk1d, Gpt2, Smoc2, Tmprss6, Serpina5, Tes, Slc16a12, Ifi44, Acnat2, Cps1, Cyp2c50, Sec14l4, C4b, Lrrc3, 1810010H24Rik, Upp2, Amy1, Spp1, Cyp3a41b,
Cyp4v3, Rdh5, Cyp2c54, Tdo2, 1110006E14RIK, Gckr, Sult2a2, Ehbp1, Cyp2c29, Snai2, Pkdcc, Ces1c, Rnf217, Akr1c20, Slc45a3, BC052688, Fetub, Avpr1a, Cyp2f2, Kcnn2, Prr16, Ndfip1, Gbp6, Atosa, Fgl1,
Pglyrp1, Mup7, Osgin1, Ugt2a3, Hrg

Study: GSE13044
